Set: Netrin-1 Limiting Dcc Pro-Apoptotic GSE54107 1
Species: Mus musculus
Database: Enrichr library RNAseq Automatic GEO Signatures Mouse
Study: GSE54107
Set type: genes differentially expressed between conditions of a GEO RNA-seq study

Up-regulated or higher (250):
Abi3bp Adam12 Adam33 Adamts2 Adamts5 Adamts1 Adamtsl3 Adgrg2 Adra1d Agtr2 Ak5 Alcam Aldh1l2 Angpt1 Angptl7 Antxr1 Arf2 Arfgap1 Arhgef25 Arsj Aspn Atf5 Atxn1 B3gnt9 Bcl9l Bgn
Bmp1 C1qa C1qb C1qc C1qtnf3 Cacna2d1 Calu Ccn4 Ccn5 Cdh11 Chpf Chst14 Ckap4 Clca3a1 Clec11a Clec5a Clip3 Col10a1 Col11a1 Col12a1 Col16a1 Col1a1 Col1a2 Col3a1 Col4a5
Col5a1 Col5a2 Col6a2 Col8a1 Copz2 Cped1 Creb3l2 Crlf1 Ctsa Ctsk Ctxnd1 Cxcl12 Cxcl15 Daam2 Dclk1 Dkk2 Dnm3 Edil3 Efemp2 Emilin1 Erg Extl3 Eya4 Fam114a1 Fap
Fat4 Fbln5 Fcer1g Fcrl2 Filip1l Fkbp9 Fmod Fndc3b Frmd6 Fzd1 Gabrb1 Galnt10 Galnt17 Galnt18 Gas1 Gas2 Gask1b Ghr Glis3 Gm7809 Gpr176 Grem1 Grin2d Gulp1 Hhat
Hook3 Hoxb9 Hoxd13 Igf1 Igfbp7 Ikbip Il11ra1 Il1r1 Il1rl1 Il1rl2 Il1rn Il6st Inhba Islr Itga1 Itga11 Itgb1 Itgbl1 Itih2 Itm2a Jak1 Jdp2 Kcnab1 Kcnj15 Kctd12
Mpp1 Kif26b Lama2 Lgr5 Lhx9 Lipa Loxl1 Lrrn3 Lrrtm3 Lum Lyz2 Maf Maged2 Magee1 Map4k3 Map6 Marcks Masp1 Matn2 Medag Hgf Mfap5 Mgp Mmp13 Mmp14
Mmp19 Mpeg1 Msrb3 Msx1 Psap Mxra8 Myh9 Mylip Nenf Npr2 Nr3c1 Nrp1 Ogn Olfml2b P3h1 P4ha3 Papss2 Pcdh11x Pcdh19 Pcdh7 Pcdhb22 Pcdhgb2 Pcdhgc5 Pdgfc Pdgfd
Pdgfrb Pdia5 Pdlim5 Phldb2 Pitx1 Ccn3 Plxnc1 Podn Pofut2 Postn Prkca Pkd2 Prkg1 Pros1 Prrx1 Ptx3 Pxdn Rassf8 Rbms3 Rflnb Rhoj Rin2 Rnf150 Rspo2 Rtl3
S1pr3 Samd5 Sar1a Sardh Scarf2 Sdc3 Sec22b Selenom Septin8 Serpina3h Shox2 Sim2 Slc39a13 Slit2 Smim1 Snx13 Sorcs2 Sphk1 Srpx Ssr3 Svep1 Tgfb3 Thbs1 Thbs2 Thy1
Timp2 Timp3 Tle2 Tmem106b Tmem119 Tmem178 Tmem63a Tmem98 Tnc Lcp1 Tpm4 Tsku Twist1 Txndc5 Tyrobp Vasn Vgll3 Vldlr Wipi1 Wls Wnt5a Zfp503 Zfp521 Zfp9

Down-regulated or lower (250):
Sack1b, Cmah, Rpap3, Ddx18, Acot1, RP23-316L10.2, Ebna1bp2, Eno1, Prmt5, Myo10, Ano9, Gfm2, Isyna1, Gtpbp10, Chtf18, Dyrk3, Nop58, Serbp1, Chchd4, Gm10232, Pes1, Gm13394, Fam222a, Nup210, Xtbd1,
Znrf2, Btn2a2, Npm1, Tmprss12, Tomm7, Zfp692, Large2, Lmnb2, Glt1d1, Nucleolin, Ptma, Dars2, Frem2, Cd2ap, U2af1, Cdca7l, Afdn, Uchl3, Ppp1r9a, Fbl, Nlrp4e, Hr, Riox2, Mrps5, Gls2,
Lsr, Banf1, Ccnb1ip1, Rpl36, Dnajc2, Noc2l, Mapkapk3, Esrp1, Plekha7, Cebpz, Ap1s3, Ppie, Ftsj3, Wdr5, Lyar, Ccdc88c, Wdr3, Ruvbl1, Trim40, Hmga1b, Rpp40, Brix1, Hspb1, Atp8a1, Ubqln4,
Mcm8, Sema4d, Wdr43, Rpsa, Pals2, Epcam, Pdcd11, Rsl24d1, Prodh, Mrps27, Mrps12, Exosc7, Nup85, Wdr4, Tfrc, Paics, Msh2, Ezr, Slc16a1, Gapdh, Ribc1, Rrp1b, Arhgap22, Traip, Pak4,
Nup54, Slc9b1, Shroom3, Asrgl1, Rab6b, Rcc1, Tgif2, Wdr12, Rsl1d1, Hdgf, Gm7336, Pwp1, Ptcd3, Mif, Actn2, Gart, Knop1, H2-Q6, Agpat5, Ahcyl, Exosc8, Ahcy, Nsun2, Rnf220, Nop56,
Rpl8, Emg1, Gng3, Phtf2, Ttpa, Rcl1, Impdh2, Umps, Bex4, Rpsa-ps10, Parp1, Nufip1, Prkcz, Dpy30, Xrcc6, Tbrg4, Ppat, Pus7, Farsb, Ppp2r2d, Polr3g, Rrp9, Mrto4, Dut, Dkc1,
Ruvbl2, Fpgs, Lin7c, Shmt1, Cad, Cct7, Kars1, Snrpd2, Ttll4, Spint2, Eftud2, Phc1, Mthfd1, Nob1, Cyc1, Slc68a1, Dctpp1, Pwp2, Cacybp, Pa2g4, Xrcc5, Krr1, Cct5, Hirip3, Uba2,
Zfp217, Tbl3, Gm7666, Rpl7l1, Zic2, Slc35f2, C1qbp, Slain1, Thumpd1, Lsm3, Mrpl45, Zfp141, Hspd1, L1td1, Ppan, Armc10, Spata13, Uqcc6, Nme3, Brca1, Rangap1, Abcb7, Syt7, Hsp90ab1, Rims2,
Utp4, Ovol2, Adissp, Crlf3, Gm7293, Thop1, Spint1, Naa25, Rpf2, Ddx21, Gm9531, Uhrf1, Dtnb, Snrpd1, Kcnk1, Zmiz2, Gtf2h3, Marveld2, Dtymk, Ptges3, Set, Mybbp1a, Ccdc92, Exoc6, Polr1b,
Sms, Rpusd2, H2az1, Cdh1, H2-Q2, Nlk, Utp15, Hmga1, G3bp1, Nhp2, Las1l, Pfas, Grwd1, Zbtb44, Cstf2, Clcn3, Angel1, Dhodh, Zic5, Gemin6, Nolc1, Gemin5, Lrwd1, Nopchap1, Capn5
